Organism: Mus musculus
Source: Enrichr library RNAseq Automatic GEO Signatures Mouse
Set type: genes differentially expressed between conditions of a GEO RNA-seq study

Up-regulated or higher (250):
Prkg2, Ggact, Slc9a6, Fntb, Cabcoco1, Dlgap1, Gm45062, Slc16a8, Pcdha5, Ednrb, Nop14, Glrb, Cdh6, Hapln2, Btc, Serpina3k, Frzb, Plek, Fhod3, Pif1, BC107364, Zdhhc2, Nphp3, Cxcl14, Megf10,
Hpgds, Gm16503, Nusap1, Potefam3e, Ppp1ccb, Gm2539, Klrb1a, Cyp3a13, Lum, Abca6, Col24a1, P3h2, Sgsm1, Dchs2, Samd5, Kif11, Samd9l, Ctsg, Kif6, Fst, Rap1gds1, Ttc12, Myrfl, Prdm9, Syt14,
Alk, Slc22a3, Espl1, Trem2, Trnp1, Klrb1c, Igfbp2, Adamts4, Pin4-ps, Crlf1, Clvs1, Ndp, Adcy2, Emid1, Cndp1, Gpr34, Serpinb6b, Stxbp5l, Hmga2, Pla2g7, Lrp11, Gm9207, Stum, Gm12928, Dynlt1f,
Agtr1a, Ptgfr, A730049H05Rik, Elavl2, Tmem179, Wfdc18, Enpp2, Rps13-ps2, Sema3g, Il3ra, Tlr12, Raver2, Mthfd1l, Egfl8, Crybb1, Hs3st3a1, Padi2, Lacc1, Tmem40, Adamtsl1, Fetub, Fuca2, Slc7a4, Mecr, Dpp6,
Grid2, Ctss, Gm19791, Adgrf1, Adamts6, Rgs7bp, Cacnb3, Btbd19, Tbc1d9, P2ry12, Cyp4f14, Ncapg, Gpr137c, Fbxo16, Erbb4, Osr2, Lix1, Rims1, Itpr1, Me1, Gm1972, Tpsab1, Ctse, C1ql3, Cd33,
Atp4b, Mdk, Mup2, Pld5, Ly9, Pbk, B3galt5, Tmprss7, Ephb1, Anxa3, Rab15, Igsf10, Jam2, Dnai2, Malrd1, Akr1b1, Gcnt4, Gm6644, Snap91, Shh, Klk8, Prkca, Cyp4b1, Wif1, Cdh3,
Crym, Tmem144, Mpeg1, Plekhg1, Asns, Lrrtm2, P4ha3, Sptbn5, Cpq, Mlph, Rmdn2, Cd38, Omg, Gm14445, Ticrr, Atat1, Fgl2, Ms4a14, Acss3, Lpxn, Syt9, Chmp4c, Cntn6, Elovl4, Semp2l2b,
Cyp2j13, Skap2, Col9a2, Tnfaip2, Gpr85, Dusp4, Nkd2, Sgms1, Dusp14, Them5, Bcar3, Ntng2, Zkscan2, Polr3g, Cd300ld4, Ripply2, Plk3, Tm6sf1, Mrgprb2, Zfp385b, Hook1, Jmjd7, Adgrb1, Trim2, Hephl1,
Lctl, Ccdc125, Klhl5, Cnmd, Pdgfrl, Ucn2, Cysltr2, Cdkn2b, Ptpru, Epyc, Otop1, Fancd2, Cbarp, Neurl1a, Lox, Stat1, Ncf2, Best3, Gas2, E2f3, Piwil4, Gm6505, Pla2g4b, Sowahb, Dlgap5,
Kif18b, Kcnk2, P2rx6, Cds1, Cyp1b1, Acsbg3, Vstm4, Plk5, H2-M5, B3gat1, BC016579, Chrm1, Unc79, Pter, Col9a1, Dnah10, Gria1, Npl, Thbs2, Arhgap27, Psmf1, Scube1, Cnih2, Serpine2, Pmp2

Down-regulated or lower (250):
Gvin1 Gpm6a Kcnj12 Acsbg1 Kdr Hhatl Gnai1 Syp Npcd Sema3f Kcnk1 Adam22 Kcnq5 Hif3a Ckmt1 Fads6 Ank3 Hbb-bt Catsperz Mup18 Scn7a Tcim Tspan18 Cdh2 Tekt5
Ank1 Tll2 Eva1c Mmp8 Fxyd7 Fbxo2 Tmem45b GM15440 Kif5c Grik3 Kcnk5 Cntn1 Efcc1 Shroom1 Nefm Unc119b Gm4149 Aldh1a1 Fa2h Faah Tnfaip8l1 Epha5 C3 Celf5 Atp1a2 Lyve1
Nanp Galnt17 Iigp1 Mcf2l Xkr4 Ggnbp1 Smoc1 Csgalnact1 Tead3 Jph3 Spire2 Eef1a2 Hecw2 Ttyh1 Kif5a Akap6 Klf7 Crabp1 Slc1a2 Fam81a Layn Gvin-ps2 Fosb Slc15a2 Pllp
Hs3st4 Il16 Mup10 Ptprf Fkbp5 Cbx2 Sack1f Nat8l Plce1 Nfkbib Spen Rassf4 Grik5 Nefh Phospho1 Aatk Zbtb7b Klf15 Sult1a1 Ppfia3 Fam131c Sox10 Hba-a1 Vwa5b2 Slc6a8
Nell2 Npy6r Ifit2 Folh1 Klhl31 Tyrp1 Csnk2a1-ps3 Gbp10 Epb41 Ifi205 Ndrg2 Tgtp2 Ccdc184 Vgll3 Tmpo Tagln3 Angpt2 Cbx3-ps6 Aldoc Spint1 Rph3a Cbx4 Eya4 Fgf11 Gpr146
Rpl10 Klhl3 Ppl Gm9385 Tnk2 Rapgef3 Lypd8 Maml3 Cxcl11 Plscr2 Ppp1r1b Npr3 Rapgef4 Slc7a2 Sostdc1 Lrrc8e Mmp17 Fam131b Lzts2 Gm9761 Rpp25 Lgals3bp Spock3 GM42641 Amotl2
Sirpb1a Napepld Tmem229a Xdh Fut2b Bcl2l1 Gm7332 Tmem150c Magix Trak2 Gcnt2 Isg20 Sbspon Zswim5 Plcb4 Lmx1b Prph Rpl17-ps8 Tgtp1 Ccer2 Mobp Wscd2 Gabrb3 Galnt16 Fam184a
Nacad Cplx1 Cyp39a1 Pak5 Slc9a3 Fmnl2 Syne3 Sertad1 Chst3 Pde7b Rell2 Art4 Met Daam2 Arhgef26 Tubb4a Dpysl5 Hbb-bs Art3 H2-K1 Gatm Prkar2b Hba-a2 Mrps12 Sowahc
Rtn4r Fam53b Col28a1 Ifi206 Tmod2 Zbtb47 Zmat4 Alas2 Ccdc42 Igtp Stmn3 Gpx3 Slitrk5 Grb14 Mapk8ip2 Egln1 Apobec2 Nr2f1 Baiap2 Bcl7a Gata2 Auts2 Kank2 Nlgn1 Tuba4a
Plekha4 Lrrtm4 Chst1 Deptor Scg5 Gm8355 Gm6293 Bean1 Rhbdf2 Tbc1d5 Sowaha Plvap Ppp1r26 Gm5622 Nefl Chdh Cnp Peli2 Mmp28 Eno2 Mmd2 Gm14411 Snta1 Dagla

Set: Neuregulin Severity Hypomyelination Neuropathy GSE101808 2
Study: GSE101808
